# Increased resistance to bacteria in THP-1, Mycobacterium tuberculosis variant bovis BCG 10 MOI

Organism: Homo sapiens
Source: BioGRID ORCS
Library: Brunello (human) (CRISPRn, knockout, Cas9)
Format: Pool, positive selection
Genes scored: 152
Analysis: Log2 Fold Change (L2FC)
Study: Lai Y (2020), PMID 32970993

KO of the hit gene confers increased resistance to Mycobacterium tuberculosis variant bovis BCG

Hits (152):
- TYK2: Log2FC 7.9
- IFNAR1: Log2FC 7.83
- IFNAR2: Log2FC 7.73
- STAT2: Log2FC 7.09
- STAT1: Log2FC 6.55
- JAK1: Log2FC 6.46
- HDAC2: Log2FC 5.3
- ACTR5 (actin related protein 5): Log2FC 5.04
- DNAJB6: Log2FC 5.03
- CDKN2C: Log2FC 4.94
- TRERF1: Log2FC 4.76
- IRF9: Log2FC 4.29
- USP7: Log2FC 4.07
- IRF8: Log2FC 3.99
- DNTTIP1 (deoxynucleotidyltransferase terminal interacting protein 1): Log2FC 3.96
- UCHL5: Log2FC 3.67
- SLC7A5: Log2FC 3.53
- SPEN (spen family transcriptional repressor): Log2FC 3.36
- SEC62: Log2FC 3.36
- HAPSTR1: Log2FC 3.24
- HSPA13: Log2FC 3.13
- BMI1 (BMI1 proto-oncogene, polycomb ring finger): Log2FC 3.13
- KMT2D: Log2FC 2.98
- FOSL2: Log2FC 2.96
- NFRKB: Log2FC 2.95
- CDC50A: Log2FC 2.93
- NUFIP2: Log2FC 2.82
- JUNB: Log2FC 2.67
- MCTS1 (MCTS1 re-initiation and release factor): Log2FC 2.58
- SLC3A2: Log2FC 2.55
- SIAH2: Log2FC 2.52
- BAHD1: Log2FC 2.5
- MBNL1: Log2FC 2.49
- PRR14L: Log2FC 2.44
- UTY: Log2FC 2.43
- PHIP: Log2FC 2.39
- SUV39H1: Log2FC 2.27
- NKAPD1: Log2FC 2.26
- FBXW7: Log2FC 2.25
- ZRSR2: Log2FC 2.23
- TNRC18: Log2FC 2.22
- SHOC2: Log2FC 2.21
- LARP4B: Log2FC 2.14
- INO80C: Log2FC 2.13
- RBM48: Log2FC 2.08
- TFPT: Log2FC 2.07
- SATB1: Log2FC 2.02
- KDM4A: Log2FC 2.02
- SATB2: Log2FC 2.02
- BAP1: Log2FC 2.01
- DENR: Log2FC 1.99
- TNFRSF1B: Log2FC 1.92
- EWSR1: Log2FC 1.91
- DNAJA1: Log2FC 1.9
- RB1 (RB transcriptional corepressor 1): Log2FC 1.89
- TNFRSF1A: Log2FC 1.85
- ARID3A: Log2FC 1.81
- KMT2C: Log2FC 1.8
- NOSIP: Log2FC 1.78
- RAD23A: Log2FC 1.76
- STAG2 (STAG2 cohesin complex component): Log2FC 1.75
- RRAGA: Log2FC 1.73
- MIER1: Log2FC 1.73
- IKZF5: Log2FC 1.71
- KHSRP: Log2FC 1.71
- PAXIP1 (PAX interacting protein 1): Log2FC 1.71
- INO80E: Log2FC 1.69
- PIH1D1: Log2FC 1.64
- PLAGL2: Log2FC 1.63
- AP3D1: Log2FC 1.63
- TP73: Log2FC 1.58
- SPPL3: Log2FC 1.55
- SETD1B: Log2FC 1.54
- RANBP1: Log2FC 1.53
- PPP1R2: Log2FC 1.53
- BCORL1: Log2FC 1.52
- POU2F1: Log2FC 1.5
- EZH2: Log2FC 1.49
- RIC8A: Log2FC 1.47
- METTL5: Log2FC 1.44
- RNF111: Log2FC 1.44
- CHD1: Log2FC 1.43
- CXorf49B (chromosome X open reading frame 49B): Log2FC 1.43
- CXorf49: Log2FC 1.43
- KLF13: Log2FC 1.41
- MXI1: Log2FC 1.41
- BRD1: Log2FC 1.4
- PRR36: Log2FC 1.4
- PQBP1: Log2FC 1.4
- DYRK1A: Log2FC 1.39
- PIGL: Log2FC 1.37
- KLF16: Log2FC 1.36
- XPO6: Log2FC 1.36
- PHC3: Log2FC 1.34
- MRTFA: Log2FC 1.33
- PAGR1: Log2FC 1.33
- SNX12: Log2FC 1.3
- HMGN2: Log2FC 1.29
- AP3B1: Log2FC 1.28
- DMRTC1: Log2FC 1.27
- DMRTC1B: Log2FC 1.27
- PFKP (phosphofructokinase, platelet): Log2FC 1.27
- PPP1R15B: Log2FC 1.26
- CHEK2: Log2FC 1.26
- HNRNPF: Log2FC 1.26
- SPCS1: Log2FC 1.26
- SLC7A3: Log2FC 1.25
- NALF2: Log2FC 1.25
- INTS12 (integrator complex subunit 12): Log2FC 1.25
- FRMPD3: Log2FC 1.23
- ZNF699: Log2FC 1.23
- NKTR: Log2FC 1.22
- GRIPAP1: Log2FC 1.22
- NUDT11: Log2FC 1.21
- SMYD5: Log2FC 1.21
- ERP44: Log2FC 1.2
- RAD21: Log2FC 1.19
- OR7C2 (olfactory receptor family 7 subfamily C member 2): Log2FC 1.19
- MLF2: Log2FC 1.17
- YIPF6: Log2FC 1.17
- PABPC1L2A: Log2FC 1.16
- PABPC1L2B: Log2FC 1.16
- AWAT1: Log2FC 1.15
- FOXO4: Log2FC 1.15
- SBNO2: Log2FC 1.12
- RLIM: Log2FC 1.11
- CDKN2D: Log2FC 1.11
- BOD1: Log2FC 1.11
- INO80 (INO80 complex ATPase subunit): Log2FC 1.11
- ARMCX6 (armadillo repeat containing X-linked 6): Log2FC 1.1
- CEBPD: Log2FC 1.09
- UBE2L6: Log2FC 1.09
- MEMO1: Log2FC 1.09
- RXRA: Log2FC 1.08
- HSH2D: Log2FC 1.08
- NUDT10: Log2FC 1.08
- GLOD5: Log2FC 1.08
- PCGF6: Log2FC 1.06
- VSIG4 (V-set and immunoglobulin domain containing 4): Log2FC 1.06
- EDA: Log2FC 1.05
- DAND5: Log2FC 1.05
- DHX29: Log2FC 1.04
- NLGN3: Log2FC 1.04
- LMO4: Log2FC 1.02
- TCP11X2: Log2FC 1.02
- CREBBP: Log2FC 1.02
- NHSL2 (NHS like 2): Log2FC 1.01
- ERAS: Log2FC 1.01
- ASF1B: Log2FC 1.01
- NO_CURRENT_31: Log2FC 1.01
- PDAP1: Log2FC 1.01
- HTR7: Log2FC 1

Cells: THP-1 (Monocytic Leukemia Cell Line)
Setup: Bacteria Exposure, 3 Days, Mycobacterium tuberculosis variant bovis BCG 10 MOI
Phenotype: response to bacteria
